Gene list: bleomycin-sulfate
Species: Homo sapiens
Database: Harmonizome dataset LINCS L1000 CMAP Chemical Perturbation Consensus Signatures
Set type: small molecule perturbation
Association: gene-small molecule associations by differential expression of gene following small molecule perturbation
Measurement: gene expression by L1000 assay

Increased expression (380):
TBP PLEKHA8P1 CHRNB2 SPTAN1 DIPK1A FSD1 DIXDC1 CNKSR1 NFATC4 MYL7 RPS25 MEA1 CTF1 MTNR1B HOXC11 BPHL FEZ2 NXPH4 CCT3 NDRG1 CTSV EI24 CXCR4 ST14 SCAMP2
SNX29 SLC66A3 TIMM50 FBXL18 CADM1 KCNJ5 CNNM1 DSTYK PRKD3 SPTBN4 SLC2A8 LAMB3 ZFR2 FAM50B IGSF6 USP7 GBP2 SF3B4 SLC37A4 ARPC5L NPC2 CCL15 POLR1HASP CIDEA ZNF280B
PLA2G7 TPM2 LYZL6 PINK1 NELFE EML1 ZNF493 RPL37A ANKRD10 RPS13 BRS3 GPRIN2 DPAGT1 EFR3B RPS14 EPB41L4A ALKBH4 SIPA1L3 HHAT RPRM HOXC4 EEF1D HLA-DQB2 EAPP PTK7
ZPBP RPL22 MPPED1 RPS5 WHR1 PWP2 ZNF623 YIF1B KDM3A SLC2A5 PALMD SAP30L-AS1 MYL6 FSTL4 GFOD3P GPR137 PURA SOHLH2 BLNK CGB3 LIMA1 PRPF3 ACAT2 SHARPIN DUSP2
CDC42EP2 NSFL1C MS4A3 TGM4 ROBO3 CPM TAF7L CTNNBIP1 RNH1 DTX3 SLC36A1 GAST TUBA1A HEY2 YWHAB JHY FOXK2 C6orf47 OR12D2 SLC17A4 PLA2G2E RPL39L HERC6 MYH6 SMG6
CORO2A ZBTB43 PRPF4 IL6R ACTN3 MSANTD2 CDC42 SDAD1 KCNG1 DKKL1 TCHH GPX5 NOS2 PKM CCHCR1 HOXA4 PFDN6 ABCB11 RNF115 MEF2D MRPL2 CDK5RAP1 NHLH1 DNAAF8 NFRKB
ZCWPW1 RPL27A HSF4 ALDOC UAP1 GLB1L2 ZBTB44 PDLIM5 RALGAPA1 CYP2R1 KRT5 GPD1 MTF2 TERT ICAM4 PSMD4 C8orf33 PHF20L1 MPZL2 SRP54 SRCAP CAMK2N1 CSF3 FMO4 ERO1A
CDS1 SIDT1 CAST NOS1 REEP5 TESK2 STT3A LETM1 STK17A TRAPPC4 PIK3IP1 GRIN2A EXOSC4 ENO1 KRTAP5-9 MYOM2 LEP PBX2P1 ARNT RPS3 PAFAH1B2 FKBP14 TCL1A CUTC SLC35D1
BOP1 CYRIB LAMC3 AKAP12 RABIF ACRV1 AIMP2 CEACAM4 MYL10 SHC1 EPHX1 EGFL7 SLC50A1 HIF1AN SELENOP BRD7P3 RPS24 RABGAP1 ATF7IP2 SEMA4F H2AC8 NACA RIPK4 SKI GJB5
B3GALT4 IL1A FMO5 ZPR1 CAPN3 NKIRAS2 EDA KCNC2 GJA8 PCDHGA9 KRT76 RAB28 SLC35F2 VEGFB TDRKH BFAR IGSF3 POMC MAP7D1 EFR3A LILRA4 HK2 GNL2 DAB2 PPP2R1B
CNMD HDAC9 EDDM3A PRR34 AAAS PMVK YBX2 ADGRL2 PAFAH2 ZNF7 CCNE2 HS3ST3A1 OPLAH GPR162 FN3KRP ZSWIM1 EFNA4 ADCY2 PGK2 DENND6B FRY SPAG4 FBXO42 DHX16 GAN
ELP5 ACR RETSAT IL22 TP53AIP1 SLC35E1 SEMA6C UNC5C KALRN SETD1A XRCC1 ELOA SMUG1 PXDC1 CAMKMT CCDC57 RHBG NEU3 HINFP SLC39A4 CREBZF ZFYVE9 SYK DDX60 TAF11
TNS4 VIM LY9 CD40LG THAP3 IRGQ MN1 KCNAB3 MTHFR TSPY1 ATXN3 RPS11 CCDC71 KCNC4 IRF9 NLRP3 REXO2 HILPDA KLK5 GBX1 TMC5 SYNGR1 SLC47A1 NEMP1 SAFB2
CCDC69 ANKH TPTE PTN KDM4A DSE PIGR CST8 MYH11 ACKR2 GAS6 CIITA SOX9 DKFZP586I1420 NOL10 OTUD3 ARCN1 EDN2 TEX11 FCF1 HSD17B8 GJC2 ARSD UBE2G2 DNMBP
GPR25 TMEM243 HLA-DQA1 PTCRA DNASE1L2 PCDHGA3 APBB1 FRS2 VEZT ESR2 NOTCH3 FBP1 MRNIP TKFC SSUH2 ANXA11 XAF1 KDM7A CYP2J2 AGO2 CFDP1 PDK2 SEPTIN6 PRDM13 SLC7A9
GPX7 TNFSF15 ZNF671 AVPR1B ENPEP

Decreased expression (331):
P4HTM, SFRP5, DENND1A, PRKCH, HRH3, CEP170, CSN3, PNLIP, ARL8B, XPO1, TCIM, FH, CELA2B, PTK2B, PPARG, GSE1, CDK2AP1, CHM, CEP57, PRSS1, H1-10, STIMATE, AKT1, TAGLN3, SNX11,
CISH, ST8SIA3, CELF2, GORASP1, CD244, CELA2A, NRTN, MYD88, RASSF1, ENOSF1, ETHE1, UBXN4, GRM1, IL6ST, SNRPA, PSIP1, CFTR, CD7, PNPLA3, SLC17A9, RGS7, TECTA, RRAGB, GRAP2, NAGLU,
CAPN1, BCL2, SNCA, ARHGEF10L, UBA7, CTRC, SEPTIN2, EIF1, PARD3, DECR1, TIMP1, UBE2L3, COASY, ARID4B, REPIN1, BCLAF1, APBB2, RPP38, GLI2, SASH3, OGDHL, SLC12A8, VGF, ARF4, IDE,
GOT2, INPP5A, CALB1, MTMR8, LARS2, POLE2, PLA2G1B, GPR6, NDUFB4, SNAP25, ZNF23, ARIH1, POLR1D, ZNF480, TLE5, NGFR, CRYBA2, MGMT, DYNLT3, CCT8L2, DLD, CIAO3, NAMPT, TMF1, RALYL,
FHIP2B, THSD4, DNMT3B, UBA3, TARP, SUCLG2, CASK, RASA1, OSGIN2, LALBA, PPARA, PHF10, SLC12A6, XPO7, CD96, PGCKA1, GALNT7, SELENOW, EXD2, CNBP, GPHN, PNLIPRP1, CDC45, KIRREL1, TOR1A,
RCL1, LUZP4, CPA1, TPD52L2, MLX, CTRB2, CFAP20, SORD, ATP6V0D1, SRSF5, KCND2, FXN, ABHD10, KRT38, ETS2, PPM1H, MID1, NCS1, MINDY1, IL17RB, APTX, NME3, LGI1, PEF1, EGFR,
ANKRD53, PLA2R1, IKZF2, S100A5, H3-3B, TNFAIP2, NBEAL2, MSL1, MLH1, PLP1, PCSK1, ADGRL3, CTAGE11P, NOL4, CADM3, CLDN14, MTMR4, STAT5A, ELMO1, ABR, UBASH3A, PCGF2, LZTFL1, MID1IP1, KCNF1,
SST, HYAL1, ATXN10, KIR3DL1, CHML, PRKAR1A, PLIN2, HTR2C, ZNF302, FGD1, NIPSNAP1, IL1R2, ESD, NEK4, PIERCE1, INS, KERA, UBE2E1, KCND1, SLC8A2, MTIF2, HTR1F, PAPOLB, TCIRG1, UGT8,
OGFRL1, ZNF484, RIMBP2, SETD2, GRM6, CSN2, ITGB3, RHOA, KATNB1, SMCHD1, GSTM1, PIP4K2B, MEOX2, TRAK1, GLT8D1, MPZL1, FTO, ODAM, FAM30A, QSER1, MTARC2, TTLL12, NDUFA5, NAA50, CD320,
SLC37A1, APBB1IP, HMG20B, RBM26, MYL1, ARHGAP6, MCAT, PNLIPRP2, KDM4C, PSMD9, SIRAL2, AMD1, SEMA3D, PRKX, ZNF146, APEH, SMCO4, SNUPN, SLC25A38, SLC30A9, SCO2, PDIA5, NUP54, CERS6, TSPAN4,
CELA3A, PDHX, CDKN1B, UNG, PLK4, DNAJC11, B3GALNT1, NEK1, CADPS, FUBP3, SOX14, ATP2A3, NISCH, POLQ, PART1, BAHCC1, ZIC1, TBCE, THAP7, GPR85, BRCA1, TBCD, TAB2, DCX, GPRASP1,
GSTM2, TRPA1, POGLUT1, ZNF268, HADHA, PARP3, MYO3A, ADD3, SENP7, MMRN1, EIPR1, TUBGCP4, SLITRK2, PTPN11, RFX7, FTL, CLDN5, SMARCA4, MTCL1, VDAC3, GRSF1, MCTP2, SPG7, SEPTIN11, USP34,
ARPC1A, CLDN16, RASL12, WDHD1, CSTF3, IER2, OR2W1, PTGES, TUBB1, QRSL1, UQCRC1, SRP9, PROS1, PPP1CB, PROCR, TARBP2, APOBR, RFK, TFDP2, XPNPEP1, RAB8B, GPR32, SIGIRR, GTF3C5, VPS9D1,
SLC6A1, B3GALT1, GAD2, ARIH2, INPP5D, MLLT10
